Organism: Homo sapiens
Source: Enrichr library Sciplex Drug Perturbation Signatures 2025
Set type: genes differentially expressed after treatment with a drug or compound
Resource: https://jaspar.elixir.no/

Up-regulated or higher (500):
ABCC2, ABL2, ABR, ABTB3, ACACA, ACO2, ACTR2, ADAM10, ADD1, ADNP, AGFG1, AGO2, AGTPBP1, AK1, AKAP13, AKR1B10, AKR1C1, AKR1C2, ALDH1A1, ALDH3A1, ALDH7A1, ALKBH1, ANAPC16, ANKLE2, ANKRD11,
ANO6, ANXA1, ANXA4, AP3B1, AQR, ARB2A, AREG, ARHGAP11B, ARHGAP18, ARHGEF12, ARID1A, ARID4B, ARL6IP1, ASCC3, ASH1L, ASPM, ATAD2, ATAD5, ATL2, ATP1B1, ATP8B1, ATRX, ATXN1, AURKA, B4GALT5,
BAZ1B, BCAS3, BCLAF1, BPTF, BRAF, BRCA1, BRD4, BRF1, BRI3BP, BRIP1, BRWD3, BTBD7, BTRC, CASK, CCDC137, CCDC18, CCDC32, CCDC6, CCT3, CD99L2, CDC42SE2, CDC50A, CDKAL1, CEACAM6, CELSR1,
CEMIP2, CENATAC, CENPE, CENPI, CENPK, CENPP, CEP128, CEP192, CERS6, CHCHD3, CHD3, CHORDC1, CHST11, CIP2A, CKAP5, CLASP1, CLDN2, CLEC16A, CLIP2, CLTA, CMIP, COL27A1, COPS8, CORO1B, COX8A,
CPLX2, CPSF6, CPT1A, CUEDC1, CUL1, CUL3, CUX1, CWF19L2, CXADR, CYP24A1, CYRIB, DAND5, DARS2, DBF4B, DCAF6, DCAKD, DCBLD2, DDHD1, DDX17, DHDDS, DHX8, DIAPH3, DIP2C, DIPK1A, DLG1,
DLGAP3, DMWD, DNAJC16, DNM1, DNM1L, DOCK1, DYNC1H1, DYRK1A, ECD, ECPAS, ECT2, EEA1, EGLN1, EIF3E, EIF4EBP2, ELF3, ELOVL2, ELP2, EMC10, EMP3, EPHX1, EPRS1, EREG, ERLIN2, ETFA,
EXOC4, EXOC6B, FAM193A, FANCC, FANCD2, FAR1, FAT1, FBXO34, FDFT1, FGD4, FGD6, FIGN, FKRP, FLNA, FTL, FUT8, GABRB3, GALM, GALNT15, GCLC, GCN1, GFOD2, GLCE, GNE, GPR39,
GPSM2, GPX2, GRAMD1B, GRB10, GRTP1, GSR, GSTCD, GSTK1, GTF2I, GTSE1, HACD2, HAGH, HCFC1, HDAC4, HELZ, HGD, HIF1A, HMMR, HNRNPA2B1, HNRNPU, HSDL2, HSP90AB1, HSP90B1, HSPA4, HUWE1,
IFT74, IGF1R, IGSF11, IL6ST, IPO7, IPO8, IQGAP2, ITGB3BP, ITSN1, JARID2, KANSL1, KAT6A, KATNBL1, KCMF1, KDELR1, KDM6A, KIAA1958, KIF14, KIF18B, KIF4A, KLHDC4, KMT2A, KNTC1, KPNA1, KRT18,
KRT8, KTN1, LARP4B, LCORL, LDHA, LIN9, LMNB1, LRIG1, LRP6, LRRFIP1, LYPLA1, MACROD2, MAD1L1, MAGT1, MAML3, MAN1B1, MAP4, MAP4K3, MAP4K4, MAP7, MAPK1, MARCHF7, MCFD2, MED13L, MED14,
MEGF9, MELK, MGAT5, MGST1, MIPEP, MKI67, MLEC, MMS22L, MPG, MRPS18B, MRTFA, MRTO4, MSH2, MSL1, MTCL2, MTHFD1, MUSK, MYO5A, MYO9A, N4BP1, NAA50, NACC2, NAMPT, NAP1L4, NCAPG2,
NDC80, NDUFA10, NEDD4L, NFIA, NHSL1, NIPA1, NME1, NOP56, NPAS2, NR6A1, NRCAM, NRG4, NUCKS1, NUDT19, NUP153, NUP160, NUP205, NUP62, NUP98, NUSAP1, NXPE3, OFD1, OPA3, OPN3, OSBPL10,
PA2G4, PARD3, PARPBP, PAWR, PBRM1, PBX1, PCDHB16, PCGF5, PCLO, PCNX2, PDCD7, PDE3A, PDE4B, PDE4D, PDSS2, PHACTR4, PHGDH, PIK3CB, PITPNB, PITRM1, PKM, PKP4, PLCB1, PLCE1, PLCXD3,
PLD5, PLEKHA5, PLEKHH2, PLOD2, PLXNA2, PLXND1, PMEPA1, PNISR, POLA1, POLK, POM121C, PPCDC, PPFIA1, PPIB, PPP1R12B, PRC1, PRCC, PRELID2, PRPF40A, PRR11, PRRC2C, PSMB7, PSMD1, PSMD12, PSPC1,
PTBP2, PTGES2, PTPN14, PTPRA, PTPRK, PTPRS, PUM1, PUM3, RAB3GAP1, RABGAP1L, RACGAP1, RAD18, RAD23B, RAD51B, RAI14, RAPGEF2, RARB, RBFOX3, RBM25, RBM33, RBM47, RFWD3, RFX3, RGS20, RHOC,
RHPN2, RNFT2, RORA, RPL37, RPS16, RPS27L, RPTOR, RRBP1, RSRC1, RTN3, RTTN, S100A10, S100A6, SAMD4B, SAMD8, SBNO1, SCARB1, SCD, SCLT1, SERPINE1, SETBP1, SF3A3, SFSWAP, SHMT1, SIK2,
SLC1A5, SLC2A1, SLC35F3, SLC38A10, SLC3A2, SLC44A1, SMC4, SMCHD1, SMG6, SMIM14, SMIM44, SMYD3, SND1, SNRPA1, SNX1, SNX5, SOCS4, SPTBN1, SRBD1, SRPK1, SRPK2, SS18, SSR2, STAU2, STIL,
STK39, STRBP, STX6, STX8, SYNGR2, SYT1, SYT17, TAF2, TANC1, TAOK1, TAPT1, TASOR, TBC1D5, TCF12, TESK2, TET3, TFAP2A, TGFBR3, TGIF1, TGOLN2, TIAL1, TIMD4, TIMM9, TKT, TM4SF20,
TMEM135, TMEM167A, TMPO, TMPRSS4, TNPO3, TNRC18, TOP2A, TOR1AIP2, TP53, TRAPPC9, TSEN2, TSPAN14, TTC17, TTLL10, TXN2, UBASH3B, UBE2K, UBE2S, UBE4B, UBLCP1, UBR4, UGDH, USP24, USP48, USP9X,
UTY, VCP, VDAC2, VKORC1L1, VOPP1, VTI1A, WNK1, WWC1, WWOX, XPO1, YAF2, YLPM1, YWHAB, ZBTB4, ZC3H3, ZDHHC20, ZFC3H1, ZFHX3, ZMYND8, ZNF281, ZNF431, ZNF609, ZNF652, ZRANB3, ZSWIM6

Down-regulated or lower (500):
MAGED1, FMNL2, CADM2, NCKAP1, USP53, XBP1, AKAP9, DSTYK, SNAP25, YWHAQ, WSB1, ARTN, RERE, PHPT1, SERINC3, MYCBP2, GOLGB1, ZC3H18, TFCP2, RPL28, EVA1C, NPLOC4, ANKRD17, SERINC5, TRPM7,
ATP9A, ATP11A, PHKB, LGALS12, LARGE1, SP3, PPP1R21, UBE2D2, EIF4G3, TAOK3, KLHL5, PHF21A, TLK2, COX4I1, PLS3, TMC5, JMJD1C, PAPPA, SLC45A4, ABCC3, HOMER2, ITPR2, SMARCA1, NAP1L1, ZKSCAN1,
TRRAP, FBXO17, RACK1, MYO1E, HSP90AA1, SMOC1, ARHGAP12, ATP2A2, AXL, NSMCE2, C1QBP, CNOT2, JUP, PACSIN2, SEPTIN9, CTSB, RPL37A, CABLES1, VPS13C, SPTLC2, SLC2A3, AUTS2, POTEF, SNX9, YAP1,
CNNM2, SLC22A3, SEL1L, FSTL4, TACC1, SMAD3, FGG, TFPI, ERRFI1, RPN2, CLU, LDLRAD4, UBTF, ITGAV, NR4A2, C5, TAF15, VIM, MVB12B, FAM222B, ANKIB1, FNBP4, LRPPRC, CCNY, RPS4X,
CTNNA1, PCDH9, MEGF8, TMEM65, FOXK2, NR1D2, DGLUCY, SLC23A1, RBM39, MUC5B, SLC20A2, TCF7L1, KMT2C, LIPH, TOM1L1, LANCL1, ALDH2, BCL2L1, CNOT4, GTF2IRD1, SLC22A23, DAPK1, KLF3, SEMA4B, MAP3K2,
PLIN4, RNF145, NCOA7, ATAD2B, AP2S1, TMEM181, GSK3B, GFPT1, ESYT2, RBL2, USP34, UBA2, ARHGAP26, NCOA3, GRAMD1A, TSC22D1, NT5C2, PRKACB, ITGA3, RNF103-CHMP3, PFN1, SPAST, SCCPDH, SHC1, CPLANE1,
CRLS1, TMSB10, UBE3A, FILIP1, ZNF33A, UBE2E2, MUC5AC, BMP6, PTK2, SSBP1, CP, AKAP1, TXNDC12, RNF19A, EMC8, OPHN1, ATXN2, TNFRSF10B, FNDC3B, EZR, TMEM117, PCED1B, RIC8B, TM9SF4, HADHA,
LRMDA, GULP1, HMG20A, C2CD5, WWC2, KLHL7, KIF13B, SLC25A37, TCF7L2, PTMS, SPNS1, RSPO3, GIGYF2, CHD8, LRP10, METTL16, ZMYM4, PGM2L1, ANP32A, SLK, DENND4C, ZNF644, YIPF4, GAREM1, NCOA1,
PSEN1, EFNA5, ITPRIPL2, FBXW4, CACNA1D, GPHN, TDRD3, RSF1, STAG2, AHCYL2, ANK3, SQSTM1, PLPP1, PSMF1, COPB1, PPP1CA, NPTN, FAM13B, PM20D1, METAP2, NDUFV3, IGFBP3, RAB11FIP3, MTDH, RTN4,
FAM133B, PLAA, PARD3B, TCF25, LIMCH1, IQGAP1, VMP1, CDR2, SLC7A11, SHLD2, METTL8, EIF2S3, EIF2B3, ZDHHC21, SLC27A4, STIM1, DNAJC2, TUBA1B, AP2A2, ZMAT4, XIAP, PSMD5, SHANK2, ABCC4, CNTNAP3B,
UBE2H, TRIO, EHBP1, CEP290, TGFBI, HDAC8, NRP1, KRT7, UBL4A, LRIF1, FGA, ITGB1, SRGAP1, EML4, PTPN12, SARAF, LTBP4, MEF2D, MYO1D, POFUT3, TMBIM6, RALY, PON3, NBEA, RAI1,
FOSL2, MYOF, RPL29, SMAD2, TP53I3, GAPDH, POLR3C, TBC1D4, TXNRD1, PTPRM, EPS8, CSNK1A1, GSE1, CAPN7, RPRD2, GALNT1, KDELR2, XRCC6, SEPTIN6, PACS1, CST3, ARFGEF2, FAF1, CBX5, SIL1,
TACC2, PDE10A, FTH1, ZNF518A, BMERB1, TNS4, COG5, AARS1, LOC112694756, FAM107B, C2CD3, DHTKD1, SH3D19, EPB41L2, CAPNS1, MPHOSPH9, RPS6, CCDC91, TJP1, PRKAA1, PDXDC1, FOCAD, ARHGEF28, FXYD5, FOXP1,
CDK6, RABGAP1, FA2H, PRKAR2A, DGUOK, COL4A5, YWHAZ, BAIAP2L1, IDE, DOCK5, CNKSR3, SPPL2A, XRN1, ZBTB38, ANXA2, RPL15, SPTAN1, MAP3K14, VASP, LPGAT1, STRN3, RPS19, PTMA, STX1A, ERC2,
HM13, RPS11, HSPBP1, ROBO1, CHD4, CAVIN1, RPL18, MBTD1, OXSR1, MED15, HGSNAT, MFSD11, VPS54, NONO, ITGB4, RAB1A, MAP3K11, PLCB4, ATXN3, ATE1, RPS17, RAP1B, MRPL13, ARHGAP5, PTOV1,
RPS18, RNASE3, KMT5B, LRCH3, ACSL3, UGGT1, KRT81, FERMT2, RPS9, IMMP2L, EFR3A, EPS8L2, COBL, SPECC1, EPAS1, NEK1, TANK, SLC25A12, AKR1C3, BTG1, ST6GAL2, NHP2, NRG1, KYNU, ARIH1,
RPL19, CRIM1, INPP4B, THRAP3, IGFBP4, RPS7, INVS, AGR2, TM7SF3, MRPS34, PITPNA, PUM2, ACTN4, BLTP1, ANTXR1, IGF2BP3, TMOD3, REPS1, UBAP2, CALU, CLASP2, SINHCAF, UBC, ARPC2, SYNRG,
PTBP3, CD38, TBC1D8, ARMH1, NSMAF, RAB31, SCYL2, DNPEP, CRK, CKAP4, FGFR1, NFE2L1, GNS, AKT3, SRSF4, RPL12, DNMT3A, ZNF638, NTN4, NCOA2, ENAH, WASHC4, AHNAK, RNF138, PDLIM5,
TPI1, ENO1, NQO1, COL4A4, PIGU, ACBD3, BBX, CSNK2A2, RIOK3, SERF2, CDK13, MKLN1, SLC16A5, ILRUN, MLXIP, CNKSR2, YIPF6, RALGAPA1, CNOT9, HIP1, MARF1, TXNL1, PEDS1, RPL11, USP3,
RBBP5, P4HB, CA12, TTC7A, PDIA3, KIF13A, MTUS1, MECP2, FCGBP, FN1, PICALM, PPM1G, PUS7, TUT4, SFPQ, CSGALNACT1, FGB, SPTBN4, NFAT5, FBXO11, WDR72, TOM1L2, ERI3, RPLP2, ETNK1

Gene set: A549 TRICHOSTATIN A 10NM 24H
